Organism: Homo sapiens
Source: Harmonizome dataset CM4AI KOLF21J CRISPRi Gene Perturbation Atlas
Set type: gene perturbation
Association: gene-gene perturbation associations by differential expression of gene A following perturbation of gene B
Measurement: gene expression by RNA-seq

Increased expression (629):
BMPR1B, GPRASP2, PUS3, SRPX, NELFB, HDAC5, NFKBIL1, ABCC11, ZNF536, EFCAB6, SLIT2, MYRIP, TMEM120A, TXN2, YIPF5, COX18, COX11, PER1, VGLL3, C6orf141, ITFG2, PLCL1, MDGA2, PURA, OTOGL,
UAP1, ENTPD7, CCDC102A, DNAJC14, FAM217B, SLC47A1, ZMPSTE24, TNFRSF1A, DLG4, EPHX3, SULT1A1, ZNF775, CYP39A1, DDX59, PAF1, NDUFV1, ZNF28, RANBP6, CDKN2AIP, TRMT1L, TMEM201, LRP1B, BRPF1, TAFA2, ST14,
RIN3, ATAD3A, KICS2, SLC66A1, GALK1, KLHL15, HAGH, TSBP1, NANP, RIT2, ITGA5, ZNF92, H2BC26, INTS1, ZNF282, H3C2, ZDHHC19, BBC3, CZIB, GTF3A, FIGNL2, NOM1, TRAIP, STARD3NL, NETO2,
MINDY4, ZBTB4, GRM5, ZNF76, MITF, WFS1, ADA, PDLIM3, MOCS3, PNMA2, ADCK5, TERT, PAPLN, ZNF584, PZP, IRAK3, ELMO1, NOXO1, PITPNM3, PRMT8, EGFL6, ZBTB2, SEZ6, TRIM14, CDH6,
RNF215, THAP3, AP4S1, ASNSD1, NPR1, GPR55, FBXL2, KDELR3, CRTC2, NDST2, AMN1, GCDH, PGBD2, TTLL6, CYTL1, SYNGR3, CR2, C14orf39, SPP1, ETNK2, CA12, LEFTY1, ARRDC1, ELK4, TNS1,
KIF24, PHYKPL, ZNF696, LGALS3, PTGS2, SLC39A13, PRDM11, MPI, SBF1, ZFYVE27, ZFYVE26, SLC43A2, HYDIN, CDKN1A, LRRIQ1, TMEM74, RPUSD2, MEF2C, RABL2B, CACNA1H, PRKAB1, KCNJ4, PEX16, REPS1, LRRC55,
OSBPL7, MCM4, PARM1, ZBTB41, CYP2U1, HEXIM2, TOB1, ZFAT, ZNF614, CNFN, CD2BP2, TRPV4, CXCL5, SUSD3, ARHGEF17, TRIM72, ZNF184, RITA1, HECTD3, IQCC, PIGB, HSH2D, ELOVL4, DUSP5, DUSP1,
DUSP3, SP110, KCNQ4, HTRA1, SPRY1, PUS10, VPS16, IGFLR1, TUBGCP5, ANKRD36B, DPP7, STX1B, PILRA, CCND3, ADORA2B, ABHD14B, TAMM41, SCP2, SFT2D3, ASB8, ZNF585B, NEURL4, HIP1R, LEAP2, RGP1,
MAP3K14, ZNF79, GARIN1B, DISP3, CMKLR2, GARIN6, H3C7, NPIPB2, H3C8, H2AC4, FYB2, H2BC18, H3C6, ZNG1C, TMEM278, SLX9, LRATD1, ZNF70, SLC8B1, ACAP3, TWNK, JCAD, ARHGAP45, BICDL2, PWWP3B,
CCNQ, ADSS1, ATP23, SLC66A2, PLPPR1, CSNK2A2IP, NTRK3, SLC25A10, SNX29, LCA5, RBM48, FOSL1, LRRC8C, RBMX2, CTU1, RERG, PHKA1, ILK, DTX3, TIPE3, TINF2, GGT1, RNF152, CES2, CPNE9,
HINT2, PLEKHO2, IZUMO2, LIPE, RAB43, PCDHA9, TMEM91, WSCD1, SLC16A5, RRAGA, SYVN1, ZNF777, OPN3, SAMD14, PNPLA8, THSD7A, TMEM117, BEST1, KIAA1614, ZNF684, SOAT1, CDKL3, TUBA4A, ZBTB21, CLVS1,
MPPED1, KTI12, LCTL, IAPP, ARNT, TBX6, GUCY1A2, SEMA3B, SEMA3F, ADGRB2, TOM1, DLC1, SH2B2, ESRP2, RECQL5, SYT10, MRPL24, ZNF365, PLA2G4B, DROSHA, PLEKHF2, SETMAR, PBXIP1, ZKSCAN4, TMEM186,
PTPN23, ANTXR2, RPRM, AP5Z1, PKLR, NBPF1, ZGPAT, UBE2D4, SAXO6, ZNF333, SLC25A53, COL28A1, ZNF598, ACBD4, KLHL27, ZNF841, MCTP2, DTD2, SCN9A, CBFA2T2, NEIL2, OCM, RHBDF1, MXRA7, RBM23,
MED30, GPR141, ZC3H8, ABCB8, GADD45A, APCDD1L, ATXN1L, NAP1L2, CCNJ, ZNF382, HERC5, ANKRD35, FAM53A, NR2E3, ZNF276, JPH2, TNFRSF10C, TGFB1I1, WDR49, ANKRD33B, HTATIP2, MPV17L2, STK10, COPS7A, C2orf15,
PLBD2, EMP2, APBB1IP, TMEM130, FRAT2, FAM20A, F2RL2, ZNF543, SCML1, NRL, CCDC74B, TAC1, HHLA1, PRSS3, PXMP4, HSPG2, FBP2, UBAP1L, NEDD9, NFATC1, CYP2R1, NSUN5, NSUN4, CDR2L, CFAP36,
ANKLE1, DENND1C, P2RX3, ZNF136, ACY1, RBAK, RFX4, IKBKG, ACSF3, NEDD8, CCDC181, ZNF426, RASGRP1, PHLDA3, KCNN3, VWA1, FYCO1, SULF1, ADCY10, ADAMTS18, FXYD7, ZNF839, FXYD1, CHTF8, RHOC,
RHOB, HIGD1C, RIOK2, DYRK4, TCF7, MED8, IQSEC3, IL18BP, ZCCHC24, PLA2G6, TXK, TMEM8B, AFG2B, LPA, SLC25A22, HPX, SMPD2, MICB, ZNF836, FEM1C, ITPRIPL2, RTP1, ZNF268, GMPPA, CCDC174,
ERGIC2, MYL3, CPEB2, MPP1, CHRNB2, ZNF34, KANSL3, KDM1A, PRSS23, BTBD10, DGKG, ARID5B, RAMP3, DHX37, SLC18A2, BTG2, EZH1, PGGT1B, CLCN4, DNAH7, KBTBD4, PRSS37, PTPN5, NFKBIZ, MYO15B,
AGPAT3, OSTF1, NRCAM, CDC25B, TRIM3, TRIM8, DMRT2, RPS6KL1, KCNH1, SMIM10, NOS3, SCNN1D, ITPKB, CHST10, YWHAB, DHODH, TRPM4, NCAM2, TAPT1, RAB27B, EFCAB10, IFT46, INPP5K, ANXA3, FECH,
GPRC5C, INPP5A, RTN1, PDXP, TSC1, GATM, SGSH, IGIP, ZNF383, FRMPD3, HGSNAT, TGM6, RAPGEF1, EPS8, ZNF331, ANO4, DGCR2, NRP2, ARHGDIA, INTU, ZZEF1, STAT3, CLASP2, RBFOX1, N4BP2L2,
CEP350, IQSEC1, TTBK2, UTP11, CACNA2D1, SNRPC, HDGF, FER, FSTL4, ANKRD50, EIF3A, UQCRQ, DCBLD2, DPY19L4, PABIR1, DENND3, MTBP, ARHGAP22, CTTNBP2NL, ESYT2, TESK2, KHDRBS2, SLC39A1, ZFAND3, PAWR,
LDB2, LARS1, ZNF69, MT1G, LMAN2L, CREBL2, CEP85L, TIMM22, DNM3, EPC2, ALDH1B1, DSN1, NOTCH1, CCNH, OTULIN, ITPR1, GPR143, MZF1, RMND5B, RASSF2, ARHGAP31, NUP62, DDX19A, UFD1, CERK,
PIAS4, GATD1, NIBAN1, TMEM63C, PDHA1, DAG1, TM7SF3, NCOA3, ACSL4, TCP1, BCLAF1, NOPCHAP1, AP2M1, DMXL2, PDLIM7, FBXW10, ZC3H14, UBE2E3, KLHDC3, PPP2R2B, NHP2, MYO9A, LRRC8A, AIF1L, PTPRM,
PRMT7, PAK2, PGAP2, ZYX, SPTBN1, MBD4, COMMD1, RAD51B, RPP25L, TSKU, TAOK3, LRFN3, IFT172, ME3, TTC16, XDH, SH3BP5L, ZNF20, CACNA1C, ZNF616, NPEPPS, TLE4, OSBPL11, RFLNB, YWHAH,
NOP58, MTCH1, TJP2, LIX1L, EIF4E2, CTC1, NPY1R, PAMR1, TAB1, TRAFD1, LAMTOR3, H2AZ2, MUL1, PPARA, RPL36A, SPECC1L, MRPL1, VRK2, NUFIP2, TRIM37, RPL4, H1-2, MED24, MTO1, BCL2L1,
RTN4, GMNN, TOMM7, KHSRP

Decreased expression (337):
SLC25A36, CCDC150, PPIL4, KLHL8, CHID1, STX7, VPS13D, CAD, SLC39A6, SPOPL, SDHD, THUMPD1, LACTB2, BCL9L, MAPK8, UNK, SYF2, SQLE, ABRACL, SSR2, TBC1D13, SCO1, NINL, EXD3, KIF13A,
UNC5B, DCAF12, DGKZ, WDR74, CD164, TNKS2, SEC24D, EBNA1BP2, SLC6A6, EIF2AK2, MSL2, PAPSS2, UQCC2, RMND1, INTS6, ID1, CCDC146, ZNF354A, FASTKD4, CCNE2, PRKAB2, PLXNB1, TNIP2, CMBL, NXT2,
SLC26A11, ZSCAN25, PPP2R3C, TTLL7, ZBTB38, FAM110B, SPAG5, DCLRE1A, EPHB1, SSH1, CENPI, SGCE, OLFML2B, MAP2K3, FBXL13, MYO1F, ITGA3, ZNF345, CDKN1B, NPIPA1, ZNF155, B3GNT5, MMP24, RMI1, SETD4,
ANKRD18A, NICOL1, TXNRD2, FSAF1, PINLYP, PPP1R16A, OSGEP, DNMBP, CCDC125, MSRB2, BRSK1, UNC119, RAB30, ZNG1A, BICDL1, TESMIN, MARCHF2, FMC1, POLR1F, NTS, STX18, ZMYM6, RB1CC1, CCZ1, CATSPER2,
FNBP4, NR1H2, BNIP1, RAB9A, ZNF587B, MCEE, SLU7, ZDHHC6, ABHD16A, RELL1, ZNF16, GAS2, RAB11FIP5, PEX5, CDC6, E2F8, CLTB, DNAJC5, ZNF587, CISD3, FDX1, ZNF787, SNN, ARL6IP5, ANKRD54,
CLPB, IMPDH1, TMEM161A, ABCD4, RRP8, DCTN5, OPTN, HEATR5A, SNX32, OLFML3, TRMT2B, PPCDC, BIN3, POLDIP3, CHMP2A, NAGLU, ZNF846, CHST6, G6PC3, CNPY4, WDR53, PDE8B, GIT2, GIT1, TCF19,
SPTBN2, DCDC2C, POLL, ZDHHC23, SRGAP2, ULK4, MLEC, EEF1A1, MARCKSL1, HSP90B1, RBM10, ACAA2, DPP8, DCAF13, NDUFAF8, CSNK2A2, RPS23, BLTP3B, CDC16, APOOL, SURF4, ASAP2, KDM2B, QKI, MYH9,
TOP3A, BRMS1L, EDF1, RNF8, ZSCAN10, NCK2, RNF115, NCK1, CSRNP3, ARF5, TOGARAM1, SLC44A2, ANO6, GABRB3, HNRNPUL2, DLG5, H3-3B, MSH2, ZFYVE9, SF3B3, CCN2, TIAL1, GLI3, ATF2, UBE2D2,
PAIP2, TYW1B, SPC25, DNAJC2, MANF, RNPEP, SNAP47, MRC2, P3H4, PIGS, LMAN1, DHX40, PPIF, HUNK, C22orf39, TRPC1, CCDC59, CNTNAP3, DYRK2, CDC26, TMEM184B, VPS35, RFTN2, ROBO1, EED,
EIF6, ZMYM3, NDUFA12, CHMP5, SLC2A1, WDR89, GOLGB1, PLD3, CTR9, MDH2, UBR3, NME3, RAB3GAP1, TEAD2, TKT, PABPC1, TMEM97, COL25A1, EXT1, ICE2, OCIAD1, CTDSPL2, TBC1D1, HNRNPA2B1, STAT1,
SPTSSA, VBP1, SLC24A2, RAB8A, PPFIBP1, NAALADL2, AASS, BCL11A, FGD6, RPL22L1, SINHCAF, TRPS1, METTL5, CTSL, ACER3, MUC3A, CRADD, RCAN3, UIMC1, FKRP, C20orf96, NUCB2, USP3, LDAF1, PI4KA,
ZC3H12C, RASEF, PLCH1, SIKE1, SIGMAR1, ZNFX1, CCDC50, DPYSL5, BLOC1S4, ARPC1B, TM9SF4, GRIK2, TAF7, SLC35B1, PABPC1L, CIAO1, ITGB3BP, STARD9, TSFM, PARP11, TRIM52, INTS4, CENPA, TOP1MT, RABGGTB,
CDT1, KHDRBS1, ZNF639, MLLT11, MAST1, MAP3K12, CIZ1, METTL13, WIZ, HIF3A, RBMXL1, PASK, TRIM36, RFTN1, CBS, AP3D1, BMS1, SKIC3, CTNNA3, ABHD17B, RPS16, TBL1X, KIF18B, RAB10, CHSY1,
GTF2E2, SMC1A, ZFAND6, EZR, ARPC1A, IVNS1ABP, DHRSX, MLF1, RPS17, DHX36, AGO2, BNC2

Gene list: RPF2
ribosome production factor 2 homolog (S. cerevisiae).  (NCBI Entrez Gene Database, 84154)
